Organism: Homo sapiens
Source: Enrichr library HDSigDB Human 2021
Set type: gene signatures collected for Huntington's disease research
Resource: https://www.hdinhd.org/

Genes (1298):
BABAM2, WFS1, MAPK14, NPHP4, NR2F6, PITPNM3, AUTS2, COA8, UBE2G1, REEP6, PLXND1, GFUS, NEU2, PRXL2B, SLC25A37, DUSP18, LYNX1, YWHAZ, PRKCB, NHP2, CLDN23, NAXD, RTL6, SPRED2, NIT2,
P2RY13, TNFRSF19, ALK, PPP1R16B, PLPP6, VDR, MYBL2, NTM, SGIP1, ADORA1, SLC23A3, SDC3, KCTD4, TMEM201, ATP2A2, OTOF, LRRTM2, TRMT61A, ARMC9, CLSTN3, CACNG2, ELMO2, PPARGC1B, CD4, STARD4,
KIAA0232, AMY1A, MAP1S, PCSK9, MLLT3, ARC, CACNB1, NRARP, P3H3, GAREM1, TMCO6, CNTNAP1, INPP4A, CDHR1, RPRML, GPR12, PJA2, CPNE5, FRAT2, PDYN, ID4, DNAI4, SMYD3, TRPC3, ZFHX2,
DUSP19, MKRN3, BCS1L, SLC6A17, RYR2, COQ10B, FBXW5, THSD4, SMAD3, CBFA2T3, KCNK13, MASP2, DUSP7, KCNN1, ABCB8, DGKG, GPR158, RBMS1, CYP46A1, ADCY4, MSMO1, ZBTB18, BOLA2, GUCY1A1, TPM2,
DDB2, SLC2A6, DOK3, TMCO5A, DAZL, SLC25A23, TTC19, CHTF8, SLC22A7, LOXL1, FBXO31, SLC1A1, MAPK8IP1, LIPN, ZDHHC3, SGTB, TMEM121B, GADD45G, PCSK2, SLC16A6, CA11, SERPINB1, CKMT1A, CYRIB, ASS1,
FST, PTPRVP, DNAJC2, NNAT, DLG2, IGF2BP2, PLTP, GSTA1, MRM1, RARB, MRAS, FKBP8, PIANP, ZNF107, ACTL6B, RPL3L, CPLX2, CDH4, ANKRD40, PBX3, YPEL1, ALKBH3, GPR26, SHISA2, KCNK1,
SOX12, DLG4, LPL, KIFC2, BORA, THEM6, CYP2A6, MME, MPRIP, SH3RF3, GALT, ZDHHC14, MMP15, ZFPM1, ODF4, CDH7, RELN, MYPOP, SORT1, WNT7B, SLC10A4, AP1S1, GNPAT, TMEM114, CIART,
DHDH, SARS1, PHACTR1, SEC14L1, CCND2, MINK1, SYNCRIP, SNAI3, FJX1, CAP1, DCLK3, LRRK2, RNF144A, CDK19, TOMM70, SIRAL2, BRINP2, GDF10, TLE2, GHR, CAMK2B, ARHGAP27, ICAM5, CLPTM1, PRR7,
PLCL2, CETN3, BTBD17, CD276, CHST1, SLC1A2, ZHX1, ZDHHC7, UBTF, LPCAT4, PCDHAC2, SYT12, ZNF354B, PRRT3, EGR4, RRP12, HEXD, RAB40AL, GPR6, BRDT, MGLL, RBMX, FUT8, HDGFL2, SMIM7,
LHX8, RERG, ANXA6, INPP5A, YDJC, IQSEC2, SLC6A6, AFG3L1P, IPO4, SEC14L3, GPR34, SCRN1, ZNF99, KY, ASPHD2, CNR1, DDIT3, CX3CL1, TIAM2, ERF, TNFRSF4, DDHD1, MAPK4, PDE7B, SIDT2,
GPS1, USP12, HLA-DMA, EML5, NCAN, PLPPR1, MCTP1, INSIG1, CXCL12, MEIS2, REEP1, CTSA, KCNAB1, TPST2, TTC34, ZNF653, VTI1B, DOC2B, ME2, PACSIN1, STRIP2, PLEKHA8, UBQLN4, PARP6, DHCR7,
GNB2, MOXD1, SLC6A14, NPY, CHMP1B, EPHB6, GCNT2, HEMK2, LRRC24, IDO1, PHF24, KDM3A, OVGP1, ARFRP1, TDRD7, CSRNP3, FBXO32, EFS, RPL38, CIMIP2C, RBCK1, FASTKD5, SEPTIN3, OSBP2, TMEM143,
TRAPPC6A, FOXP2, PNCK, TSBP1, TPM1, GP1BB, BAZ1A, IFT27, CACNB3, CADM3, SPTBN2, NREP, PPIC, GDNF, CDK3, PWWP2B, SLC35D3, GRM8, NSMF, MSANTD1, MYO5A, OPN1MW, SYCP3, POLB, SLITRK2,
QRFPR, AKAP6, DCTD, GBX2, TUBA4A, RARRES2, CAMK1D, SMYD5, SMPD3, CRYM, PDE1B, SYT6, JAG2, WDR54, TSACC, BAG5, PLCH2, RTN2, SH3BGRL3, ETV5, MLLT1, RASGEF1C, TMEM132A, OPRD1, GRWD1,
NLRX1, OSGEP, SOCS2, NRN1L, TEK, GTF3C4, BOLL, ING2, CETN4P, SMARCD3, COCH, RTN1, ZC3H6, ID1, MZF1, PLXDC1, BLVRB, DEPTOR, SESN3, ADAM23, EMCN, PGBD5, RHOT2, OPN1MW3, HECW2,
RASL10B, CRTC1, TSLIG3C, SREBF2, PRKCA, FA2H, KCNIP2, NAT1, ABCA3, CD93, TDG, PKD2L1, DUSP6, RAB3D, RXRG, ABCC8, ZNF836, RBFOX3, TPBG, GMPR, SLC8A2, FOXO1, SPMAP2, INHA, MEF2C,
ADORA2A, SPOCK3, FNBP1L, IFITM1, RUNX1T1, TKT, COLGALT1, ARG2, DGUOK, PPP2R5D, GSTA2, ASB2, TCF7, RARS2, FAM117A, ABCC10, CATSPER2, RASGRP1, EPHB1, SEPTIN5, FBXW7, ZNF354A, TIPE3, IER5L, NAA11,
LRRC3, CALN1, LRRC7, NPY2R, UGT8, EIF4G2, HRK, RSPH1, TRAPPC12, ANKRD6, FBRSL1, CA4, UCK2, RASGEF1B, ST6GALNAC5, PLEC, ALG3, YPEL2, TMEM97, NAPB, PPP1R9B, SRF, PORCN, DTNB, INKA2,
HEATR3, FAM110B, PHEX, TSPAN2, PRIMA1, KLHDC1, CMPK1, MYT1L, SYBU, GPR176, YAF2, BBC3, GJD2, BANF1, BAIAP2, ADAT1, CYP2S1, ACTA1, SLC35B3, KLK6, FGFR2, WWC1, MGAT5B, KCNQ2, MTPN,
GUCD1, PWP2, ARHGAP20, GAMT, GRIA1, DUSP1, SLC35F3, TOP1MT, ZNF365, NOMO2, NAIP, NRTN, PDZRN3, CCDC190, WNT7A, KLF16, RFX4, CHST15, RIN1, AGFG2, NDUFAF4, BCAN, IMPDH1, SLC9A8, RUNDC3A,
GSTA3, AMY1B, ODAD3, ST8SIA3, PPP4R4, ZNF729, DMTN, NECAB2, HSD17B8, GNB5, GIPC2, OPN1MW2, PLEKHA8P1, DCLK1, FHIT, CACNG3, GSTA5, LMO2, ERGIC1, ZNF121, ZNF467, ANKRD13B, OTUD7A, SYNDIG1L, KIF22,
ADAM22, PDE2A, BCOR, HACD2, MPPED1, OPN1LW, ADCK1, ASPHD1, SORBS2, CHAT, CDK20, EFHC2, ATP1A1, CACNA2D3, HEY1, GPM6B, DLGAP2, ARHGAP4, GNL1, AARD, ATPAF2, RAB40B, NUP210, CREB3L3, COBL,
SOX1-OT, IGSF21, KCNQ5, GRIPAP1, SLC25A25, PRIMPOL, GALNT13, GPR146, SMARCD1, ATXN1, SDC2, FNDC3B, XKRX, RAPSN, TPST1, SLC35C1, MRPL10, ABHD2, FBXL2, NDST1, AMY1C, NAT9, ITGB1BP1, SORCS3, LYPD1,
ADGRB2, DOCK4, CDC42EP3, LGALS4, LETMD1, C2CD5, DERPC, HDAC5, RAMP1, PLVAP, PIK3R2, TLE1, STARD8, HIRIP3, SFXN3, TPPP, EPOR, P2RY14, INSYN1, PPTC7, CAMKK1, ZNF91, KRT9, ALG8, NCDN,
PWWP4, CD59, P2RY12, GNG7, DCPH1, LYPD6, DGAT2, RAP1GAP, SERTAD4, ABCC9, MXRA8, TLCD1, NOS3, KCNB1, NANOS1, ELMOD1, KASH5, B4GAT1, DLK2, KCNC1, ZNF267, CA2, PRR18, PLEKHG4, PDPK2P,
PPM1F, SLC33A2, METTL1, FADS1, SLMAP, CCDC28B, LXN, ZCWPW1, TMEM158, NEDD9, P4HA1, MSL1, ODC1, FOXO6, SEZ6, COX6A2, PAPLN, H2BC5, EIF2D, TUBB2B, SCMH1, PLD3, CAMK4, MCF2L, FBXO16,
LRRC3B, MTX1, ARHGAP32, NAT14, PPP3CA, IGFBP4, SLC5A7, SNTG2, PDXK, ELMO1, ADRA2C, TAFA5, IL33, INSL5, LSM4, ZMYM3, RCAN2, HBEGF, LRRTM1, PPP1R37, MPV17L, C1QTNF2, TEF, IMMP2L, CHGA,
SORCS2, TYRO3, MAS1, GABRD, DNAJC19, RGS14, ZMAT4, PPP1R9A, HRH3, DPYSL5, TIAM1, ABI3BP, GSK3B, LINGO2, NHLRC1, SKIL, CALCOCO1, GRK5, BTRC, SRM, GRIK5, LIMS2, PTPN5, UBXN6, GANC,
ITGA5, NACAD, LIMD2, TRAIP, FBF1, PCNX2, MMP17, CAD, CIC, MSLNL, HES5, RASGRP2, PTHLH, KIAA0753, CCM2, MIS18A, CACNA1H, SYT9, SH3RF2, PTK7, SLC30A1, SIPA1L1, RASL11B, ALKBH7, MDK,
MARK2, ARL2BP, GDE1, DCAF17, RIC8B, ST3GAL5, GKN3P, ACVR1C, NPTX1, PLEKHO2, CABP7, SEMA6B, POPDC3, ETFRF1, HTR1F, TLE5, IPPK, IGFBP6, CELF1, SLC40A1, IGSF9, MDH1B, SLC35H1, CCL25, GALNTL6,
CARTPT, RFT1, LSM14B, TSPAN7, ZDHHC13, PKNOX2, AREL1, GADD45B, AKAP9, IFITM3, KCNJ4, IRF6, RPS6KL1, WWP1, NGEF, MBP, AGPAT1, CYP4F3, TMEM94, FIBCD1, DMKN, TOMM6, OR1E3, RCL1, SP7,
SEC22C, TMPRSS6, PKIG, CAMK1G, CDH13, DGKZ, TRIM9, RHBDL3, CDIN1, OR1E1, CA12, EMC3, CINP, DHX35, NXPH2, ACAT2, CDH8, ACVR2B, LRP12, GASK1B, RPGRIP1L, ZBTB8A, GSDME, GNB1L, VKORC1L1,
RGS4, PDE10A, IER5, ZNF385B, TMEM179, NOAZFP, ALCAM, NEDD4L, RGS7, ZNF710, ZNF841, DUSP8, ACY1, ITPR1, LMO4, KCNH5, MARCHF4, NAT2, SHF, PLPP1, SERPINE2, CDC42EP4, MAN2A1, GDPD5, SLC2A13,
SHH, CALY, ELL, CIT, CCDC85B, TMPRSS9, TPO, CD209, NRCAM, SCN4B, DRD2, LZTS3, AMY2A, DUSP4, PLEKHG5, JOSD1, PCK1, GPR27, VSTM4, JUNB, DAZ3, SIGLEC6, CORO2B, ETV4, CAMK2N1,
DCUN1D2, MBTPS1, NUS1, GATB, IFITM2, TLE4, NAPA, GRIA3, RAB15, EML1, AKAP1, NUMBL, PPP1R1A, LYNX1-SLURP2, DAZ2, FBLIM1, MAP3K12, LINGO1, OSBPL8, C1QTNF12, DRD1, FAM131B, PRKCI, SBSN, KAZN,
CHODL, B3GAT1, ZNF878, LINGO3, ESRRA, RGS7BP, EMC8, STRN4, MRE11, CACNG5, NEGR1, F12, NAV1, ACSL6, PRKCZ, PCDH17, CLEC11A, LDHD, SLC25A1, KCNK2, ANO2, CYP2A13, SHANK3, UOX, TLNRD1,
MCHR1, ANK3, PXMP4, CPNE8, PLK2, ZBTB17, POU3F1, PRSS41, PARS2, ITSN1, TENM4, CBR3, MPP3, DGKB, PTMS, NOMO3, AKT3, ACVRL1, SIRT7, DROSHA, UBAP2L, SAMD12, VPS37B, ARF3, ACBD4,
SEMA7A, CNTNAP5, DYNC2I2, LMTK2, PRPF40B, ELFN1, RAB1B, AIF1, RREB1, PDP1, UBE2A, MYO1B, ATG101, LARS2, SCN2B, FSTL4, EPHX4, SLC22A23, RGS9, GTF2IRD1, EPOP, NPTX2, HPCA, SYNE4, RGS12,
ACTN2, CDK16, KNG1, GPR139, FLRT3, TMEM70, RUNDC1, FSCN1, DIRAS2, DUSP14, GPCPD1, ZNF574, TAB1, SLCO1C1, GNA12, TTYH1, BHLHE40, DAZ1, DEPDC1B, SLC25A33, MAN1A1, PRSS42P, H2BC13, RRP1B, GNAO1,
RXRB, PPP3R1, ARAF, RAD54B, SHC3, TEX10, DLGAP4, ZNF804A, NPAS2, PPP1R1B, TMEM50B, TBC1D10C, KMT5C, PPP6R1, GLS2, SCUBE3, NRGN, BRINP1, ELAPOR1, TGFA, SOHLH1, SHISA7, BRK1, ACKR2, CDPF1,
WSB2, ATG10, RMND5B, SNRNP35, KCNH1, PRADC1, ARHGDIB, TTYH3, ECEL1, CITED4, PIGP, NRIP1, LRRC43, PALM, FZD5, CSPG5, SSBP4, PDE4DIP, HTR1B, JOSD2, PCMTD1, CYP2A7, SLC18A3, SYNRG, ARRB1,
HPGDS, CUX1, TDRP, CD33, GZMM, ATP2B1, CEP41, ARPP21, CUTC, PBX4, CHST11, ARL3, FOXQ1, INF2, MCTS1, LGI2, NR1D1, ABCC12, GFOD1, PLD5, MVD, NRSN2, PPP1CA, PCDHB5, MYO18A,
AMY2B, LMO3, SNTB2, CCR6, RFC5, TMEM38A, TCTN3, MTCL1, ITGA9, TEX264, ENC1, KPTN, FAM78A, GPX6, PDPK1, NTRK3, MFGE8, BOLA2B, LRRC20, DHX32, FLRT1, GREM2, PUS7L, VTN, SSTR5,
CEP126, GPR153, TUBB2A, EXTL1, ZEB1, ZNF45, ZMAT3, TRIAP1, RNF103, TSGA10, FAM184B, CCDC181, LRRTM3, PITPNC1, RAB1C, TACC1, CNKSR2, S100A3, REM2, LRRC1, SNCA, RADIL, TMOD2, PPFIA3, EGFL7,
TSC22D1, KIRREL3, GPR83, DDIT4L, ISYNA1, BCL11B, CCDC110, ACTA2, CCDC134, TNC, PURB, KCND2, ABI2, LMCD1, ARHGEF2, SOCS5, RNASEH1, TTL, TTLL11, ATP6V1C2, DDX49, PER1, PLPPR5, SRPK1, AP3B1,
CLVS1, VEGFB, RYR1, SLC38A5, SOWAHB, SLC9A1, RYR3, JPH3, CAMKV, VDAC1, ASIC1, CNST, TMEM53, ST8SIA2, FCHO1, DLGAP3, TAC1, GALNT1, TMEM234, OPRK1, LIME1, DIPK1C, NOMO1, MMRN2, NSUN2,
HEBP1, CMTM5, KCNV1, SLC38A3, TARS3, PRKG2, MBNL2, IL17RC, IL10RA, MMD, NRM, IQGAP2, CD47, UFSP1, SYNE1, RILP, TMOD1, PITPNM2, ACVR1, ABLIM2, CRIPT, ZNF208, NIPA1, PAN2, INHBA,
PTDSS1, KCNH3, EGR1, SMIM8, ZNF76, ARSG, TXNL4A, HPCAL4, TRIB3, UPB1, DHCR24, ACLY, ARHGEF19, GRM1, TMEM107, BBS2, LANCL1, FRAT1, NETO1, USP2, USP28, KLHDC4, ALPL, JPH4, ALPK3,
SLC17A8, TDRKH, IVNS1ABP, LONRF1, E2F6, PPP2R2D, CAMKK2, AGTR1, ZNRF1, RTN4RL1, LIN7B, PLXNA2, DBP, NUTF2, NEFM, CACNB4, LARGE1, KDM4B, CACNG1, ATL2, AGAP2, CLSPN, RAPGEFL1, CKMT1B, CAMK2A,
AVPI1, STX8, ST3GAL2, BMP7, ECE1, BAALC, KALRN, FOXP1, ADORA2B, PBX1, ANKRD35, MDGA2, CCR5, MACROD2, RGS8, PHF7, EZH2, DAZ4, CHGB, PIWIL2, HS6ST3, RFX2, KCNIP3, UPK1A, MYO3B,
ATP2B2, KHK, TM9SF4, RPS6KA4, ADCY2, PTP4A3, SPATA2L, CHSY3, SIK1, CTNND2, SENP3, SLC1A5, ADAMTS2, CTXN1, HRAS, KRT10, SFI1, CCNO, SLITRK3, RHOBTB2, GNB4, RAB40A, ADAMTS16, NECAB1, KCNS2,
TNFRSF25, IRF2BPL, PNKP, OR2D3, GPHN, SSBP3, GAS7, CHIA, GRIN1, SLC7A8, GPRIN3, HOMER1, MGAT4B, SDF4, UNC45B, ZMYND8, CDK5, GNL3L, PBX2, SELENOI, DAB2IP, LAMB3, NPAS4

Set: Genes Down-Regulated In Expression In Striatum Of 11 Mon BACHD-deltaN17 HD Mice GSE64386
Study: GSE64386
